Gene list: CPC007 A549 24H-geldanamycin-10.0
Species: Homo sapiens
Database: Enrichr library LINCS L1000 Chem Pert
Set type: genes differentially expressed after treatment with a drug or compound
Resource: https://clue.io/

Up-regulated or higher (150):
- AAK1 (AP2 associated kinase 1)
- ACSF2 (acyl-CoA synthetase family member 2)
- AGK (acylglycerol kinase)
- AGPAT5 (1-acylglycerol-3-phosphate O-acyltransferase 5)
- AMFR (autocrine motility factor receptor)
- AMOT (angiomotin)
- ANKRD12 (ankyrin repeat domain 12)
- APOA1 (apolipoprotein A1)
- APOBEC3A (apolipoprotein B mRNA editing enzyme catalytic subunit 3A)
- ARHGEF6 (Rac/Cdc42 guanine nucleotide exchange factor 6)
- ASPN (asporin)
- ATP6V0E1 (ATPase H+ transporting V0 subunit e1)
- AURKA (aurora kinase A)
- BSPRY (B-box and SPRY domain containing)
- BTD (biotinidase)
- BTF3P11 (basic transcription factor 3 pseudogene 11)
- C21orf91 (chromosome 21 open reading frame 91)
- CAPN10 (calpain 10)
- CAPZB (capping actin protein of muscle Z-line subunit beta)
- CBFA2T3 (CBFA2/RUNX1 partner transcriptional co-repressor 3)
- CCT6A (chaperonin containing TCP1 subunit 6A)
- CD40 (CD40 molecule)
- CD81 (CD81 molecule)
- CENPC (centromere protein C)
- CGA (glycoprotein hormones, alpha polypeptide)
- CHD5 (chromodomain helicase DNA binding protein 5)
- CLCN7 (Cl-/H+ antiporter 7)
- CLIP1 (CAP-Gly domain containing linker protein 1)
- CLN3 (CLN3 lysosomal/endosomal transmembrane protein, battenin)
- CLPX (caseinolytic mitochondrial matrix peptidase chaperone subunit X)
- CLU (clusterin)
- CMAS (cytidine monophosphate N-acetylneuraminic acid synthetase)
- CNTN2 (contactin 2)
- CNTN5 (contactin 5)
- CRYZ (crystallin zeta)
- CST8 (cystatin 8)
- CUL5 (cullin 5)
- CUL9 (cullin 9)
- CYP1A2 (cytochrome P450 family 1 subfamily A member 2)
- CYTH2 (cytohesin 2)
- DBI (diazepam binding inhibitor, acyl-CoA binding protein)
- DDX19A (DEAD-box helicase 19A)
- DDX4 (DEAD-box helicase 4)
- DGCR6L (DiGeorge syndrome critical region gene 6 like)
- DNTTIP2 (deoxynucleotidyltransferase terminal interacting protein 2)
- DTL (denticleless E3 ubiquitin protein ligase adapter)
- DVL1 (dishevelled segment polarity protein 1)
- EHD2 (EH domain containing 2)
- EML3 (EMAP like 3)
- EP300 (EP300 lysine acetyltransferase)
- EPS15 (epidermal growth factor receptor pathway substrate 15)
- ERC2-IT1 (ERC2 intronic transcript 1)
- ESPN (espin)
- EXD3 (exonuclease 3'-5' domain containing 3)
- EXT2 (exostosin glycosyltransferase 2)
- FBLN1 (fibulin 1)
- FBXL12 (F-box and leucine rich repeat protein 12)
- FBXO24 (F-box protein 24)
- FBXO7 (F-box protein 7)
- FERMT2 (FERM domain containing kindlin 2)
- FOXJ2 (forkhead box J2)
- FOXN3 (forkhead box N3)
- G6PC2 (glucose-6-phosphatase catalytic subunit 2)
- GCFC2 (GC-rich sequence DNA-binding factor 2)
- GHITM (growth hormone inducible transmembrane protein)
- GMFB (glia maturation factor beta)
- GPER1 (G protein-coupled estrogen receptor 1)
- GPHN (gephyrin)
- HAVCR1 (hepatitis A virus cellular receptor 1)
- HIGD1B (HIG1 hypoxia inducible domain family member 1B)
- HNF4A (hepatocyte nuclear factor 4 alpha)
- HNRNPD (heterogeneous nuclear ribonucleoprotein D)
- HSPA1L (heat shock protein family A (Hsp70) member 1 like)
- HSPH1 (heat shock protein family H (Hsp110) member 1)
- HUS1 (HUS1 checkpoint clamp component)
- IDS (iduronate 2-sulfatase)
- IDUA (alpha-L-iduronidase)
- IFNGR1 (interferon gamma receptor 1)
- IGHM (immunoglobulin heavy constant mu)
- INF2 (inverted formin 2)
- ING1 (inhibitor of growth family member 1)
- INTS9 (integrator complex subunit 9)
- ITCH (itchy E3 ubiquitin protein ligase)
- ITGA8 (integrin subunit alpha 8)
- ITIH4 (inter-alpha-trypsin inhibitor heavy chain 4)
- KCNK10 (potassium two pore domain channel subfamily K member 10)
- KEL (Kell metallo-endopeptidase (Kell blood group))
- KIF2C (kinesin family member 2C)
- KLF3-AS1 (KLF3 antisense RNA 1)
- KLHL21 (kelch like family member 21)
- KLHL26 (kelch like family member 26)
- LARP1 (La ribonucleoprotein 1, translational regulator)
- LIG3 (DNA ligase 3)
- LOXL1 (lysyl oxidase like 1)
- MAP3K7CL (MAP3K7 C-terminal like)
- MAP7D1 (MAP7 domain containing 1)
- MAPKBP1 (mitogen-activated protein kinase binding protein 1)
- MAPRE3 (microtubule associated protein RP/EB family member 3)
- MELK (maternal embryonic leucine zipper kinase)
- MIA2 (MIA SH3 domain ER export factor 2)
- MOG (myelin oligodendrocyte glycoprotein)
- MRPL24 (mitochondrial ribosomal protein L24)
- MSX1 (msh homeobox 1)
- MTHFD2 (methylenetetrahydrofolate dehydrogenase (NADP+ dependent) 2, methenyltetrahydrofolate cyclohydrolase)
- MYDGF (myeloid derived growth factor)
- NPAS1 (neuronal PAS domain protein 1)
- NPPB (natriuretic peptide B)
- NPY (neuropeptide Y)
- NREP (neuronal regeneration related protein)
- NRG1 (neuregulin 1)
- NUDT7 (nudix hydrolase 7)
- OR10J1 (olfactory receptor family 10 subfamily J member 1)
- OXA1L (OXA1L mitochondrial inner membrane insertase)
- P2RY13 (purinergic receptor P2Y13)
- PKP3 (plakophilin 3)
- PLPBP (pyridoxal phosphate binding protein)
- PRCP (prolylcarboxypeptidase)
- PSME3IP1 (proteasome activator subunit 3 interacting protein 1)
- PTK2B (protein tyrosine kinase 2 beta)
- PXMP2 (peroxisomal membrane protein 2)
- RAB5A (RAB5A, member RAS oncogene family)
- RABL6 (RAB, member RAS oncogene family like 6)
- RAP2A (RAP2A, member of RAS oncogene family)
- RASGRF1 (Ras protein specific guanine nucleotide releasing factor 1)
- RECK (reversion inducing cysteine rich protein with kazal motifs)
- RETSAT (retinol saturase)
- RPN1 (ribophorin I)
- SERPINB13 (serpin family B member 13)
- SFN (stratifin)
- SGF29 (SAGA complex associated factor 29)
- SHTN1 (shootin 1)
- SPACA9 (sperm acrosome associated 9)
- STIMATE (STIM activating enhancer)
- SUGCT (succinyl-CoA:glutarate-CoA transferase)
- SYNRG (synergin gamma)
- TBC1D1 (TBC1 domain family member 1)
- TCF3 (transcription factor 3)
- TCP10L3 (t-complex 10 like 3 (pseudogene))
- TJAP1 (tight junction associated protein 1)
- TP53BP1 (tumor protein p53 binding protein 1)
- TPI1 (triosephosphate isomerase 1)
- UBE3B (ubiquitin protein ligase E3B)
- ZNF362 (zinc finger protein 362)
- ZNF783 (zinc finger protein 783)
- ZNF787 (zinc finger protein 787)
- ZNF79 (zinc finger protein 79)
- ZNHIT2 (zinc finger HIT-type containing 2)
- ZNHIT3 (zinc finger HIT-type containing 3)
- ZNHIT6 (zinc finger HIT-type containing 6)
- ZWINT (ZW10 interacting kinetochore protein)

Down-regulated or lower (187):
ACAT2, ERAP1, RAB31, AGTR1, CCDC33, CADM4, DENND3, ALDH3A1, KAZN, ATP5MJ, FGFR2, CACNA1I, NPC1, GTF2E2, PARP2, NRAS, BOP1, FAM149B1, CHST3, CYP17A1, PYGL, E2F4, ATP6V0C, PPWD1, ABCG1,
AQP1, SLC37A4, CCT3, GABRQ, TRAM2, ADCY2, EMC7, TMEM50A, GPX7, GPC4, FGF5, RPS6KA1, CLDN7, CA4, ABCD1, HIF1AN, KYAT3, NPR2, CORO1A, ADAR, DPAGT1, GAD2, ABCC3, FYN, DLK2,
GCAT, BMAL1, SESN1, AVIL, AURKA, IL4R, TSPAN3, CDC45, ARID5B, GNPTAB, CAT, XBP1, HDAC6, HEMK1, QTMAN, CCL5, DUSP1, IPO13, DICER1, IKBKE, IL1B, AKAP1, GRIK3, GMIP, AMBRA1,
CDC40, H6PD, ATP2A3, RAB27A, BCLAF1, LHX2, FOLH1, FOXO1, GABRG2, ADAM10, DNAJC12, PTPRF, CDC25A, CARD10, DR1, FLAD1, GPRASP3, APOE, FGFR1, IKBKB, HCN2, ESRRA, CFLAR, HSP90AB1, PGM1,
KIF14, GABPB1, ADAMTS7, FBXO38, NR2E3, ALOX12, BTC, COL18A1, SH3BP5, ESS2, EHD1, C10orf95, FCGR2C, CTTN, PVR, ARF1, DDR1, ELP5, CHN2, ARAP3, DNAJC15, CPNE6, CTNNA1, SATB1, ACRV1,
PPY, IL27RA, CALU, AKAP9, TBC1D31, CARMIL1, ATP6V1D, ASB4, ANO10, APOOL, ESYT1, B4GALT7, ZNF10, DUSP7, AKR1B1, AP1M2, ALOX12B, GRM8, DCAF16, ABAT, CBX8, GJB5, ATP2C1, FNDC3A, ACOX1,
ATXN2L, BMP15, GRIA3, CHRNA5, CEP85, AMACR, CCNI, NUBP2, ARNT, TJP1, GH1, C2, CD86, HFE, TMEM97, BHLHE40, DYRK2, KIAA0509, ATF4, CEBPD, GIP, GFRA3, FASTKD5, GABBR1, CCDC40,
FNDC4, CIAO3, ABHD2, AMDHD2, HS3ST1, CAPG, ENDOU, HEBP1, PSMG1, BGN, ASTN1, EPB41L1
